Imexon
Homo sapiens, Enrichr library LINCS L1000 Chem Pert Consensus Sigs

Set type: genes differentially expressed after treatment with a drug or compound
Resource: https://maayanlab.cloud/sigcom-lincs/#/Download

Up-regulated or higher (247):
CSTA, SVIL, SPARCL1, ALDH5A1, TBX3, BPHL, HLA-DQA1, CD52, NMB, RPP14, PFN2, MTF2, MAOA, LAPTM5, CLCA1, KHDRBS3, SPINT2, PLP1, FYB1, FAM107A, DLD, PRR11, ITM2A, MGST3, CAV1,
RAB25, ZNF721, BEX3, SERPINB9, ENPP2, MIS18A, ZNF107, SDHAF3, TAGLN, GPR37, F13A1, TSPYL5, NME4, GTPBP8, FLT3, TFAP2C, RFC5, CCR7, FTO, TNFAIP3, TFF3, SERINC5, EIF5A, CD93, SLC35E3,
VDAC1, SELL, MRPS11, NR3C1, HMBOX1, ANO1, PDIA6, ZWILCH, RETREG1, A2M, PBK, CRABP1, KAT6B, MCM10, GNB1, SERPINA1, ZW10, AUTS2, TCF7, PCDH9, ZNF274, COG7, TMBIM6, LSM5, NETO2,
PTCH1, HGF, PELI2, IGSF1, TACC1, UBE2G2, NRN1, DNTT, UBQLN2, ERAP2, ARHGAP26, MAP2K6, PFKL, TARBP1, ABLIM1, ITM2C, NINJ1, CFD, DDX21, NPIPB3, LMNB1, RAPGEF5, AK4, ZNF160, FAM171A1,
CDH1, DIP2A, APOE, CLEC11A, IGFBP4, IKZF1, TBXA2R, LDB2, OXA1L, PARP2, CDC42, COL4A5, RARRES1, XPO7, THBD, HELLS, TFF1, AOC3, FABP5, RNF144A, AHNAK, DEFB1, OPHN1, CST3, FCN1,
PRKCQ, LIPG, ADCY1, SFRP1, LCK, NUCKS1, HAL, MCAM, NEBL, CA4, CNTNAP2, OSTF1, LAIR1, DHCR7, KCNJ2, RNF125, ZNF91, LYN, INSR, MNDA, LAMP3, HSPA6, DHDDS, CCDC86, PHACTR4,
CD3D, KIF20A, RASSF2, SPINK4, CA2, ARHGEF6, HSPA2, BCL11A, SYNE2, GAB2, PTGER4, GINS1, DNMT3B, CDC20, CD53, SLC2A3, CELF2, COXFA4L2, CAPZB, GLDC, FMO2, RHOH, ADAT1, ANXA3, ZNF331,
FCER1G, RFTN1, PPARG, DCLRE1C, IGF1, NES, GALC, GPM6B, L1TD1, EBLN2, MBOAT7, BAG3, GPC3, CES1, RAB38, SEPHS1, ESRP1, PDE3B, CTSC, ST6GALNAC2, DHTKD1, CRK, RPS4Y1, XRCC2, SLC27A2,
PRKCB, FGFBP1, ALDH1A3, HILPDA, MRS2, JARID2, NCAPG2, MUC2, FGF13, ACAT2, PRR7, CENPE, RYBP, HEY1, GLTP, CCNB1, SLA, PAK1, LMO4, PGD, PLA2G2A, CXCL12, HAUS2, PADI2, FBXO11,
TGFBR3, CAMK2N1, GTF2H3, MRPL39, SELENOP, RGCC, LCP2, LCP1, DIAPH2, RPP38, MBP, PEBP1, RNF167, DTX4, CCNF, RGS5, CLDN8, MRPL57, DENND1A, CHPT1, TSPAN7, ADH1B

Down-regulated or lower (247):
CAPZA2, COL10A1, IMPA2, TNFRSF11B, TNFRSF21, SLC34A2, DNM1L, GOLM1, C4BPA, DLC1, ANKRD10, IFRD2, OGT, SLC38A1, SUPV3L1, MICAL2, PRKCI, NPTX2, GADD45A, GRAMD2B, TFPI2, C4BPB, GNAS, TXNIP, BLVRB,
TUFT1, FAM8A1, NDP, CLIP3, MDK, F5, OSMR, TIMP1, POSTN, CEMIP, HMG20B, C1R, MINPP1, PHTF2, PPOX, SULF1, GCNT3, ARNT2, DKK1, MEIS2, CCDC6, SOX9, COL11A1, GNAI1, TMC5,
HEBP1, PDZK1IP1, DYNLT1, TNK2, SEMA3C, ABCC4, FXYD5, DNAJC12, MN1, ST18, NBR1, LCN2, CP, PAPSS2, ACVR1, CDK5RAP3, AHNAK2, NEU1, SEPHS2, NMU, S100A6, MAEA, NSMF, EAPP, NFE2,
DOCK9, TSPAN12, TSPAN8, MUC16, ELF4, AMOTL2, ASS1, UGCG, SORBS2, ACSL5, CD40, WASF1, SCARB2, LUC7L3, PDLIM4, FBXO3, TRIB3, VCAM1, GATM, REXO2, PROM1, MFAP5, MXI1, CRISP3, PLA2G4A,
CDH11, JMJD6, CD44, INHBB, TPBG, ANKRD27, PPP1R3C, DSP, CDC42EP3, CHI3L1, RAB9A, PARVA, MRPS2, MYO6, TSPO, OSBPL3, FEZ2, SPP1, SST, S100A2, PAM, DCN, PLEKHM1, ANXA4, SNCA,
GPER1, CCNB2, LRRC15, LEPR, INPP4B, NUPR1, CYBRD1, KAT2B, INSIG2, ITPR3, BGN, CITED2, NFATC1, GDPD3, COMP, NNMT, TES, CTSA, LYPD1, SGCE, GMPR, ITGBL1, GAS1, AHR, PLXNB2,
VKORC1, SFN, SUN1, CHST15, TAC1, GREM2, FOLR1, FAM50A, CFB, SOCS2, NOTCH2, ACAN, RCN3, PENK, GREM1, TSC22D1, TST, TMEM165, SERPINI1, CLIC3, CCN4, BST2, CLDN10, ZBTB18, FAP,
LAMB2, DPP4, P4HA1, PAX6, CD55, UROD, COL9A2, RTN1, TRAPPC3, JADE2, HSPA8, GULP1, SLC7A8, NT5E, COMT, PRRX1, MET, FGFR2, TGFB1, C2CD2, MMP7, MEAF6, GPNMB, LOX, PSCA,
PRKD1, FAM117A, HOXB2, PIEZO1, RAI14, ALDOB, EPS8, COL3A1, HDAC9, TM4SF4, HAUS3, WTAP, RND3, ABCC3, CRYM, REG1A, GPM6A, E2F2, FGFR3, TOB1, EFEMP1, ATP13A3, AOX1, CYP1B1, UNC50,
AMIGO2, HNMT, GC, LAMB3, FTH1, CCNG2, PRPF3, SGK1, TENT4A, S100A4, RAMP1, SLC4A4, YPEL5, OSBPL10, GLS, SCG5, ADAM9, NACC2, HOXC6, PCP4, KCNN4, CXCL2
